# GSE190076 0 V 1 METFORMIN HUMAN

Organism: Homo sapiens
Source: Enrichr library RummaGEO DrugPerturbations 2025
Set type: genes differentially expressed after treatment with a drug or compound
Resource: https://rummageo.com/

Up-regulated or higher (813):
ERAP1, BTBD10, HBP1, ZNF143, LYRM4, RNASEK, TTLL4, RPL15, EXOC6B, KCMF1, PQBP1, CLIP1, RNF216, LMBRD1, MSL1, MTMR3, THADA, NCEH1, PALLD, RPL23A, SH3PXD2A, ZFP36L1, RPLP2, DRAM2, ZNF581,
LONP1, RPS16, SNW1, PDLIM5, SLK, RPSA, ITGB5, IL12A, ZNF48, SMAD2, SLC25A43, ZNF398, TMEM54, SYF2, CSTB, BCL10, TRIP10, DIAPH2, RPS7, NFE2L1, EXOSC5, TSPAN7, CLK3, HDAC5, PSME1,
OSBPL6, MTFR1L, TRAF6, RPS11, FOXN2, KTN1, AK8, AHCY, KIAA1191, PTK2, CWC27, PLEKHB2, CIZ1, HOMER2, ZNF211, RPL22L1, CHKA, LOC102724428, FOXA3, IL6R, INTS10, FOXN3, DNAJB1, SOS1, MRPS24,
EFNA4, MED12, MAST2, KDELR1, RPS9, POLDIP3, ILK, ATF7, C8orf33, TNKS, DPF2, BCL2L11, USP3, RABGAP1, NFATC3, PHC3, PIM3, ISG15, DUSP10, ATP6V1E1, MICB, PELI2, RPL11, JMY, RACK1,
NPM3, RPL28, SMARCB1, HSPA6, NAB2, GSDMA, JTB, PLAA, GCLC, NSMCE2, ZNF592, MUC13, IRAK2, PHAX, LTAP1, RTCB, COG5, RAB10, CTSL, FN1, C3orf38, PPP1R18, LRRC38, ZSCAN21, CCT2,
RBM6, OVGP1, C8orf76, RABGEF1, AMMECR1L, SLC22A15, TMEM147, RPL19, SEPTIN9, TDRD7, WDR45, TUBB2A, DUSP5, NSA2, MYO1D, PIK3AP1, NOP14, GPRC5C, CSPP1, NEK3, MT1E, FBXW4, ST6GALNAC6, VEGFA, SRXN1,
RHBDF2, SPTY2D1, NEDD4L, KLF10, CAPN7, CTSB, DCTN4, SGF29, CYGB, NCK1, DUSP3, LY6E, ARMC10, UBALD1, PHF1, MYLIP, NPIPB5, MEF2D, TPT1, B2M, TEX10, CCPG1, RSF1, CPPED1, MAN2A2,
MRAS, PCID2, CDC34, RPL12, KLF16, NECAP2, CCNI, BRIX1, RPL37A, ZNF3, TKT, RSRC2, SAT2, DCAF5, KAT7, INTS15, CDYL, PTPRM, GARRE1, PPM1G, RNF166, VDAC2, CMTM8, DYM, GRB7,
TTI2, RPLP0, SEC31A, AGO2, CABLES1, LANCL3, CREBRF, PPP1R15A, MYC, DYRK1A, EEF1A1, EIF3L, NPRL2, LARS1, GDPD3, TAF1D, RMC1, RNF187, RNF13, ANKRD13A, ZNF57, C5orf22, RPS5, WDR47, CGRRF1,
YY1AP1, ANO10, ARHGEF2, TACC2, MRPL58, ASAP1, ZBTB10, JOSD1, SPATA13, BMF, RPL4, FBXL5, TOP1MT, FLOT1, FLCN, ZNF622, RPL26, PARP14, SERAC1, ZNF74, SNX30, EIF4B, NEBL, DNAJA2, ZBTB35,
WIPF3, RPS24, UBAC2, PLA2G4C, S100PBP, RPL31, PKN1, RASA4, PPP2R5A, TARS1, CENPV, ADAMTS6, CRTC2, GDF15, HLA-C, CCDC28A, MYOF, IL15RA, SPIRE2, FLOT2, RPS8, MOSPD1, UBA52, VRK2, TTL,
PSD3, PPP3CC, MAP3K9, TRAF7, WASHC2C, CASP3, C6orf89, UNC13D, ZDHHC18, E2F5, ZPR1, PNRC1, PEX14, ECSIT, RILPL1, ZNF410, RCBTB2, AGAP3, OGA, RAB11FIP5, NAA30, LRRC32, SLC20A1, FBXO31, MTSS2,
OTUD5, RBM22, SPATA7, EEF1D, CDIN1, TSEN54, RBM18, GOLGA7, FBXL17, CCDC174, RPS10, IMP4, EXOC3, LRRC42, TTC17, AURKAIP1, GBA2, VWA8, PTGR1, HPS1, PARVA, USP54, RICTOR, ZNF473, RPS21,
RPL13A, LATS2, GPATCH1, UBXN1, AUP1, KLHL42, OAS3, WAC, TMLHE, UIMC1, RBM33, INPP1, USP39, SLC41A3, ZFYVE1, GARS1, CCSER2, DOCK11, TRIM25, STK24, DLGAP1, PEA15, GPATCH3, LTA4H, R3HDM4,
DNPEP, SMURF2, PRKCD, DAGLB, MT2A, RPL18A, SP140L, LSM2, RELN, ZHX2, ARIH2, DDX59, TAGLN2, SMNDC1, KANSL1, GKAP1, CPT1A, GLIS2, CUX1, NFIL3, RNF114, RIOK1, OR13A1, SMAD4, DCAF10,
FMOD, LRP12, HMGA1, MT1F, SLC25A38, CDK5R1, LRRFIP2, RPL14, ZNF354A, NFIA, COPRS, PACS1, FERMT2, RCOR3, RAB5A, UBL4A, GRK2, FAM193A, GNPAT, LGALS3, CLSTN3, NSD3, DDAH2, CSNK2A2, FEM1C,
WEE1, GIGYF1, UAP1L1, OPTN, PRG2, UBD, ZNF595, RCC1, DIP2A, EIF2A, TFG, AKAP10, SUPV3L1, KLF11, MANBA, ADM, GID4, ZMYM3, RPF1, SMIM29, EPB41, COLEC11, CAMLG, GSDMB, TNIP1,
VPS11, NOA1, LARP6, SMAP1, FBXO7, ZFR, HNRNPF, MED15, RAB9A, PCCA, ZCCHC7, TOX3, RPS3, MMAB, RPS15A, ZBTB2, SMAD7, CELF1, RPL30, MSL2, TENT5A, ZNF593, TEPSIN, SNAI1, RPL8,
SCMH1, RPS14, YOD1, PLXNA3, MAP3K2, TCP11L2, MFHAS1, MT1G, RPP30, NFKBIE, AVEN, PWWP2A, TUBB2B, VAPA, ATG14, CRTC3, GDAP2, CSF1, ATF7IP, SLC61A1, BLTP3B, PLCL2, RWDD1, GLB1, RPL23,
SPINT1, QARS1, CTNNBL1, SLC25A33, BACH2, TULP4, STX1A, NUPR1, KPNA3, SOCS2, TCEA1, INSR, NBR1, OSER1, CDK11A, GTF2F2, TRAPPC10, SERTAD3, NUB1, TRIM8, ELOF1, RNF19B, SMURF1, TNPO3, FOXJ3,
BUD31, ZFP1, MKNK2, RNF103, RNF185, KLF7, YPEL5, NELFA, TIPARP, RHOG, ARF6, RSL1D1, ABCG1, TMCO4, UBE2R2, RPS6, PATL1, BRMS1L, RLIM, HECA, HDAC6, BCAR3, THOC5, RAB7A, CNTFR,
EPS15, ARL8A, RPL27, SQSTM1, UCK1, SNX9, CEP85, ZNF639, SP100, PLEKHO1, MMP1, CNBP, FOXK2, MLLT10, BBC3, RPL5, COL6A1, KLHL24, SND1, TRIM35, TMED8, NADK, REPS1, RPL41, DNAAF2,
RINT1, RBM34, TMEM167B, RDH14, RASL10B, OSGIN1, KLHL21, EXOC4, IMPDH2, MARF1, ZFAND3, PMM1, PPM1E, RPL27A, GADD45A, DLG5, PDLIM1, RPL18, BRD4, CCNL2, GYG1, ARL8B, DNAJB9, RNF103-CHMP3, MOB2,
NUDT4, INO80D, FOXP4, PRDM4, TIMP2, USO1, SPINK1, RPL36, KIAA1671, ATXN2L, PLD6, GNAZ, DYNC1LI1, POLR1D, IFNGR2, HSF1, PCDHGA5, STRN4, RNF167, BRD1, MBD5, ASS1, KIF17, PHF3, CRTAP,
GNA13, MCPH1, TYW1, GCC1, CCDC88C, CCNB1IP1, ZNF274, CERS1, SACK1G, PRICKLE1, CNNM2, SNX31, PARD6B, ZBTB11, GRAMD1A, ELF2, ZNF394, RUSC1, DAGLA, PTP4A2, ZNF823, RPS12, JMJD6, PPFIA1, RPS4X,
CEP57, CARS1, RPS25, ELOA, RPS13, IPO5, GTF2IRD1, MYNN, BFAR, MAGI3, URB2, TCERG1, DLGAP4, ZDHHC7, ISCU, UVRAG, CDYL2, CCDC6, EEPD1, PFDN4, THAP3, POGZ, UBC, ETS1, EFL1,
TUBGCP3, AFAP1L1, NOB1, NAMPT, RRAGC, SCAF8, NUAK1, SERPINE2, FNBP1, CCNL1, EAF1, ARID1B, GAB2, PPM1A, BICRAL, ATAD2B, SAP30L, TP53BP2, PARM1, IGBP1, TIMM44, CPT1B, DOCK6, AXIN1, RPL17-C18orf32,
UBB, GCNT3, PARD3B, SMTN, AGAP1, RPS19, SLITRK2, DPH7, ZNF277, ACD, MAFK, POMT2, MDK, AMBRA1, SLU7, WASHC2A, HMBOX1, PELO, SEC24B, SERTAD2, COX10, FHL2, NCAPG, TBX19, BCAR1,
GTF2H1, BNIP1, TUT7, ZNF496, ITPR3, RBM24, EFNA1, GHITM, CS, GOLGA8B, HIVEP1, YRDC, HEATR5B, PPTC7, NHEJ1, PACSIN2, TBC1D5, WARS1, NRBP1, TUBB3, CDR2, CYP1A1, VEZF1, ONECUT1, CCDC93,
KLF6, SPSB3, SH3RF1, TCF12, KLF4, SETDB1, PTDSS2, ACYP2, PTPRH, PLPP3, KLHDC10, ULK3, ARIH1, ZNF433, ZCCHC2, STX3, NARS2, CXCL12, LRRC37B, HSDL1, PRR7, AATF, CASC3, UBE2L6, AFDN,
ITM2C, VAT1, CFDP1, CPQ, RPL32, SH3D19, RAB3IL1, RIOK3, INPPL1, DUSP16, DUSP12, USP48, TMEM131, ERMP1, PABPC1, NR1D2, SYT7, EEF1G, OTUD1, RPS18, PPP1R9A, RPL29, ANKLE2, RPL7A, AKAP17A,
CPEB4, LAMP3, GPR35, CTNNA1, CLK4, EIF3E, C2CD2L, TDRD3, PLAAT3, MRPS5, ZNF296, SIX4, DCTN2, DDX20, HKDC1, RNF44, CAPN5, SFTPA2, FBXO32, CBX4, IRF2BP2, CHST3, RANGRF, ATP5PO, VPS26C,
UBE2D3, FBXO25, TMEM183A, AARS1, TRAF4, CARMIL3, KCTD21, OLA1, GNPDA1, ZFAND2A, EEF2, KYNU, IGHMBP2

Down-regulated or lower (395):
ARFGAP2, UXT, CCDC18, SYN3, PAH, SNF8, ZFC3H1, CYREN, RBM12B, MSRB1, LYSMD4, PALM2AKAP2, ALG1, TPCN2, HAMP, ASPM, ATP5MC3, CBX7, FAT3, NREP, RPA3, CENPO, EXOSC6, IGF2, TTPAL,
PLEKHG2, CPM, CHTF8, C6orf89, E2F8, RAB8A, CCNYL1, HELLS, EPB41L2, EME1, ZBED8, CDCA3, PXMP4, ETFB, PYCR3, APOB, PURB, CCR1, GALC, NFATC2IP, TAF15, MTTP, TUG1, ID3, HNRNPD,
MRPL13, TGOLN2, MEF2C, OIP5, USP40, FABP1, CASP8AP2, TRIM26, RDH11, MEST, TPX2, MORF4L2, PREPL, EFHC1, ARHGEF39, ZBED1, ITGA7, SLFN13, LMNB1, DGCR8, KIF12, CTTN, VMP1, PGAM4, MAMDC4,
LIMD1, HNRNPA3, SLC5A9, TMEM97, PHACTR2, XKRX, DNHD1, FKBP9, ALDH1L1, SLC37A4, HMGN3, SERTAD4, CELA3A, GRID1, ZNF281, APBA1, EPHA3, KBTBD6, CLSPN, KIF23, TMEM185B, CEP152, ERCC6L, CNIH2, PPP2R1B,
NIPSNAP3A, LRRC8C, DNAJC30, GGCX, SYT12, ARGLU1, WDR76, PSMB2, JRK, ANKFY1, TBC1D7, H6PD, KLF14, SMARCA1, MCC, SLC22A23, SEPTIN5, PGBD4, GMPPB, PEX26, SEC61A1, MPHOSPH6, PSME3, POLR2D, ERG28,
SPRY1, MUSK, NAALAD2, C21orf58, NAA40, SERPIND1, TMX4, KRT8, CDC7, FAM111B, CFH, ATF6B, DDX17, XAGE2, NES, ZNF41, FAM111A, ASF1B, ID4, CDK2, STK39, PDHA1, MATCAP1, JKAMP, POLR1A,
ACACA, AHCYL1, LPCAT3, RHNO1, NHLRC3, FASTK, NUDT5, CDKL5, ZNF629, GLDC, XRCC2, PIMREG, CLDN1, TBC1D24, PDE4B, CYB5B, DHDDS, BRI3BP, FRAT1, ZC3HAV1, FAM120AOS, MGST2, TRIM52, ATP7B, CCDC198,
ABCA2, SLC35E3, GPAM, CDH23, MCM10, TAX1BP3, TYMS, UHRF1, CA13, HNRNPM, GEN1, ITGA5, EID2B, DARS2, SYNCRIP, POLA2, PYDC1, CFTR, SALL2, GPRC5A, MCM4, CRYBG1, PARP1, HABP2, UBE2T,
ZNF37A, ESPL1, GHR, TRAM2, SLC25A45, C3orf22, CDKN2C, EPHA1, MARCKSL1, TRMT10C, STX16, ESCO2, GOSR2, TTC14, PCSK9, MTHFSD, ALDH8A1, SPC24, DUSP6, GNPTAB, GABRE, MGAT5, GDF10, CYB5R1, STRIP2,
SLC39A8, FANCG, FUT4, IBA57, SMAD6, SLC35B2, LNP1, DNA2, SLC28A3, ADAT1, FBXL7, TMEM106C, ELOVL6, SRSF1, ZSCAN30, DHFR, TUBB4A, HNRNPU, SLC35G1, LLPH, PLAGL2, ACLY, SLC16A13, RETSAT, ACAD9,
PROCA1, SKA2, MYCBP, RBM8A, NAV3, ST3GAL5, ENPP2, PGRMC1, SEMA6B, NRBP2, TRIM32, LRG1, CCDC142, SAPCD2, KIF2C, CDC6, SLC35D1, KRT40, LIPG, CBX5, FANCD2, ATP2B4, RBM14-RBM4, ATPSCKMT, ZNF780A,
CCNF, DUS2, PRDM2, LOX, CENPF, ZWINT, QNG1, ENSA, FEN1, ELAC1, TMX2, CCDC80, CDC45, TMEM141, SLPI, EXO1, NCAPG2, TIMP3, SPC25, SAR1A, ANKRD18A, KIF20A, PRKDC, PCDHB5, TCF19,
TIMM8A, CLRN3, EPYC, AHSG, MUC3B, ITSN1, SSR1, SLC22A9, AURKB, MGST3, ATP5F1A, FKBP3, ALDH4A1, NCALD, NAGK, AP1M2, CNKSR2, H2AZ2, UROS, SMAP2, SH3BP5, ZNF302, PCNA, SLC71A2, SNAPIN,
MCM5, SRSF6, PHPT1, YWHAQ, TTR, TAS2R31, RTL8B, ARF3, TRIM6-TRIM34, ALG8, UGGT1, CADM1, FDPS, MESD, DSN1, ABCC6, HAAO, MAP2K6, EGR3, CFI, DBNL, PPIL2, PROSER3, NID1, ZNF107,
NCAPD2, MVD, PCDH9, LMBR1, RRM2, KAZALD1, GYG2, NUP210, TUBA1B, API5, MKI67, PCYT1B, GINS4, BLCAP, CDC25A, FADS2, PTTG1, TK1, PCDHGA5, ZIC4, DKK1, NFE2L3, TRIM66, PPIB, ERH,
KNG1, DAPK1, CSTF2T, TFDP1, CENPE, KIF14, KIF15, POLD3, NRK, CDKN3, DHCR24, KBTBD7, PDIA4, DOLK, HNRNPA0, PCDHB13, SLC43A3, TM7SF2, CDC123, CENPI

Study: GSE190076
